Set: Epirubicin (hydrochloride)_CHP-212
Species: Homo sapiens
Database: Harmonizome dataset Tahoe Therapeutics Tahoe 100M Perturbation Atlas
Description: Epirubicin (hydrochloride) perturbation in CHP-212 cell line (Tahoe Therapeutics)
Set type: drug perturbation
Association: gene-drug perturbation associations by differential expression of gene following drug perturbation
Measurement: gene expression by RNA-seq

Increased expression (100):
MDM2 RPS2 FTH1 RARA VGF SERPINE1 ZMIZ1 PGAM4 SLC7A5 AXL DHFR DDIT4 PTBP3 BHLHE40 CDPF1 CYP51A1 PFN1 CCDC59 LAMA5 ESYT2 ZNF160 ERRFI1 MTSS2 IGFBP4 HEATR1
SSBP3 ATN1 ZFP36 ZMIZ2 FLNA NOTCH1 GDF15 SSBP4 TMA7 MT2A UBA6 DCUN1D5 NDRG1 POLH GRPEL2 BBC3 DOT1L FASN BCL9L PIM3 CWC15 GASK1B PODXL RPS7 GUK1
DRAM1 FHIP1A CIRSR CDYL ARHGAP17 CITED2 C1orf52 FAM13A METTL23 VEGFA CNOT6L SOX9 SERTAD2 ECE1 SLU7 PPRC1 COL6A2 SEMA3B FAM117B GXYLT1 PPARG COPS5 MYO1D RAB6A RPF2
HMG20B MXI1 RPL18A MASTL NAA16 HMGA1 SLC6A8 MXD1 CAMLG TXLNA PDCD10 SLC6A6 ELF3 ITPK1 RFNG PIAS2 CIC VPS53 MYSM1 CCDC85C BAZ2A DDA1 SF3A1 RIOK3 NR1D1

Decreased expression (100):
DDX1 LSAMP VIM FMN1 SYT1 NRG1 VCL PTMA EXT1 GAPDH PTPRD NALF1 RPL23 HSP90AB1 IGF2 TCF7L2 HNRNPA2B1 TLE4 ACTG1 RBMS3 HSP90B1 MEIS2 AHNAK LRFN5 COL3A1
LINGO2 BPTF PRKCA DST UBC TRIB2 GULP1 LPIN1 VMP1 HSP90AA1 BCAS3 RPS27A SOS1 HNRNPC COL1A1 AUTS2 ZSWIM6 KLHL13 CDH10 RPL19 NPM1 CANX CACNA2D1 PLAT HNRNPU
EEF2 NCAM2 MAP1B PABPC1 AKAP12 MSI2 NFAT5 HSPA5 PCBP2 LRBA ENAH LGR5 NUCKS1 TPST1 PTPRK TRIO ENO1 RNF213 SLC38A2 TOP2A THSD4 DSCAM FNDC3B ASH1L MYCN
TPT1 UNC5C PCDH9 LPP SMURF2 MED13 RPS24 PGK1 AOPEP DNAJC5 TMTC2 ANKRD17 LUC7L3 CENPF APP IFI16 GREM2 THBS1 NRP1 RPLP1 MAP3K1 SLIT2 ZBTB20 UBR5 ANTXR1
